# CRCGN011_HEPG2_24H:C08

Organism: Homo sapiens
Source: Harmonizome dataset Carcinogenome Chemical Perturbation Carcinogenicity Signatures
Set type: small molecule perturbation
Association: gene-small molecule perturbation associations by differential expression of gene following small molecule perturbation
Measurement: gene expression by L1000 assay

caprolactam 20.0 um perturbation at 24 h in HEPG2 (Carcinogenome)

Increased expression (354):
MOK, TIAM1, GSTZ1, E2F2, INPP4B, PTGS2, EPHB2, SATB1, NUDT9, ABCC5, CCL2, ADRB2, LCN2, BACE2, STIMATE, TREM1, PNKP, NR3C1, SLC25A14, ADGRE5, UBQLN2, DYRK3, SSBP2, UNC5C, EPM2AIP1,
CHN1, OXCT1, GPATCH8, FAM163A, ETS1, CYCS, PHKA1, ADO, CLDN9, ZNF318, ASB7, ADAT1, SNX7, TUBA8, TAC4, PCDHB11, AQP6, DYNLT3, MIS12, ADAM10, CACNA2D3, SLC26A1, ZBTB35, PLEKHA6, CHRNB2,
ADPRH, LMX1B, CELA2B, SYT2, KIF5C, KCNA3, PRR3, VWA1, LOC124908558, FEV, E2F1, HOXC8, OPRK1, MAP3K10, PDE6G, CGRRF1, MTA2, HYOU1, DBH, TGM5, PLAT, DCHS2, IKZF1, CAPN1, CASR,
TNFSF8, RBPJL, PRB2, MYBPC3, UNC5B, CELA2A, NMU, HTR5A, HOXD3, CD4, CHRNA3, FZD2, CLTCL1, KIAA0513, GPER1, SRC, COL4A1, REM1, THSD7A, CDKL2, ORMDL2, FGF17, NMNAT2, ENTPD4, NKX2-8,
SHC1, MMP1, RNASE12, FANCC, GRIP2, CUZD1, KCNF1, FKBP5, TSPYL5, ISL1, POM121L2, IL13, LIN7A, ZC2HC1C, HLA-DOA, GNG3, CTRB2, KCNH4, GABPA, TH, MYH13, ALX4, SHISAL1, DRC4, SSX5,
B3GNT3, CYP1B1, PHOX2A, KCNS1, STRA6, MUL1, TLR2, KCNQ3, PLK1, THBD, ST3GAL6, PID1, DERL2, KLF7, DNMT3A, MYH15, PLD2, CNTFR, SLC16A8, ACACB, CDK5R2, ZNF778, ANO10, DNAAF8, MC4R,
RRAGA, SCAND1, THAP11, CFAP74, PRSS58, TOPORS, SQOR, KSR1, KCNC3, LOC107987462, GRM4, SLC35F6, GJA3, CRLF2, JADE2, PARP1, ASAP2, CHRNA2, TLR5, P2RY2, MORN1, GPR162, TBL1Y, SNAP91, KAT6A,
IL1RAPL1, CER1, MIS18A, DUX4, PRSS2, CRYBG3, SERPINI2, NMUR1, ATXN7L1, GPT, LYN, CNOT1, ATG13, ACO1, GLB1L, LILRA1, CAV3, YBX2, CCL21, DUSP10, CLINT1, KCNC1, DYSF, NECTIN1, ANKRD10,
SPATA31A3, KLK15, CHMP6, PPP4R3B, FSCN2, FGF6, EZH2, GNG13, HPRT1, THBS4, MINDY3, CCKAR, MXD3, NKX3-1, SLC22A13, GATA2, RCVRN, KLHL1, GALR2, VCX3A, PCDHB1, MYOD1, ZCCHC24, SLC6A11, EID1,
MAPKAPK5, MADCAM1, WRAP53, EBLN2, CST2, CEMP1, PNLIPRP1, APOBEC3F, PARP8, ZSCAN2, PHOX2B, PPFIA2, ADAMTSL2, NXF2B, RSPH6A, DNASE1, NAP1L2, UPK3A, ADGRE3, PLEC, PPEF1, FGF8, TREH, FZD7, AGPAT3,
RFX2, PRDM8, CTRC, LILRB1, HNRNPH2, ALG12, AMELY, SIGLEC9, CRH, IL23A, MOGAT2, MTMR10, PFKFB1, LOC122526780, SNTG2, ADGRB3, ODAD2, AFF2, CEND1, SOX21, POM121, DDX6, CCIN, SOX1, LOC107985101,
RSPH14, MRPL19, EXOSC4, TRPA1, COQ8A, CHRFAM7A, CDH15, CTRL, HRH2, B3GNT4, SULT1E1, IRAK3, EDN2, SPTB, UTP11, CD5, TLX2, PKNOX2, TRPM4, SYTL2, TACO1, CD101, DNAAF11, SLCO1B3, CLPB,
STAB1, LRRN3, ZNF24, TGFBI, HROB, NKX3-2, TRAK2, SSX3, TACR2, ZNHIT2, CRTC1, WIPF2, ZBTB25, RAX, MINAR1, GFRA4, SSX2IP, CTNNA3, CDC45, PCDHA10, MBOAT7, CHODL, GRK2, RIBC2, PRM2,
DGKG, PNMA3, RFC5, MXRA8, FOXH1, DSCAM, AMHR2, VIPR2, PHAF1, CYSLTR2, CPLANE2, EPHX3, NANOS3, NECAB3, F5, AURKC, SUSD4, MTHFR, HDAC11, CACNA1F, PRPH2, AQP2, FRS3, MPDU1, RAB32,
OR2H1, WNT7B, GML, PADI3

Decreased expression (113):
- HMG20B (high mobility group 20B)
- POLR2I (RNA polymerase II subunit I)
- KDM3A (lysine demethylase 3A)
- CASP7 (caspase 7)
- RGS2 (regulator of G protein signaling 2)
- IARS2 (isoleucyl-tRNA synthetase 2, mitochondrial)
- SLC35B1 (solute carrier family 35 member B1)
- NGRN (neugrin, neurite outgrowth associated)
- HACD3 (3-hydroxyacyl-CoA dehydratase 3)
- TARBP1 (tRNA guanosine 2 -O-methyltransferase TARBP1)
- SLC35F2 (solute carrier family 35 member F2)
- CCNB2 (cyclin B2)
- DNAJA3 (DnaJ heat shock protein family (Hsp40) member A3)
- BLMH (bleomycin hydrolase)
- CDC20 (cell division cycle 20)
- CHMP4B (charged multivesicular body protein 4B)
- CASP3 (caspase 3)
- YTHDF1 (YTH N6-methyladenosine RNA binding protein F1)
- TRAP1 (TNF receptor associated protein 1)
- MVP (major vault protein)
- TBC1D31 (TBC1 domain family member 31)
- MSH2 (mutS homolog 2)
- AKAP8 (A-kinase anchoring protein 8)
- ADI1 (acireductone dioxygenase 1)
- ASCC3 (activating signal cointegrator 1 complex subunit 3)
- HSD17B10 (hydroxysteroid 17-beta dehydrogenase 10)
- LRPAP1 (LDL receptor related protein associated protein 1)
- RRP12 (ribosomal RNA processing 12 homolog)
- PCMT1 (protein-L-isoaspartate (D-aspartate) O-methyltransferase)
- RPS5 (ribosomal protein S5)
- TMEM147 (transmembrane protein 147)
- MCM3 (minichromosome maintenance complex component 3)
- PCNA (proliferating cell nuclear antigen)
- REEP5 (receptor accessory protein 5)
- ARID5B (AT-rich interaction domain 5B)
- CRTC3 (CREB regulated transcription coactivator 3)
- MAPK13 (mitogen-activated protein kinase 13)
- DAG1 (dystroglycan 1)
- ORC3 (origin recognition complex subunit 3)
- ACAP1 (ArfGAP with coiled-coil, ankyrin repeat and PH domains 1)
- CYBC1 (cytochrome b-245 chaperone 1)
- USP6NL (USP6 N-terminal like)
- CAB39 (calcium binding protein 39)
- PIBF1 (progesterone immunomodulatory binding factor 1)
- TRIM13 (tripartite motif containing 13)
- TTK (TTK protein kinase)
- ALDH7A1 (aldehyde dehydrogenase 7 family member A1)
- WDR7 (WD repeat domain 7)
- GTPBP8 (GTP binding protein 8)
- GRN (granulin precursor)
- YES1 (YES proto-oncogene 1, Src family tyrosine kinase)
- POLR3E (RNA polymerase III subunit E)
- PRCP (prolylcarboxypeptidase)
- TBC1D9B (TBC1 domain family member 9B)
- DUSP14 (dual specificity phosphatase 14)
- IRF1 (interferon regulatory factor 1)
- FAIM (Fas apoptotic inhibitory molecule)
- ABCF3 (ATP binding cassette subfamily F member 3)
- DCAF6 (DDB1 and CUL4 associated factor 6)
- TRAPPC6A (trafficking protein particle complex subunit 6A)
- NPDC1 (neural proliferation, differentiation and control 1)
- OPTN (optineurin)
- CDC34 (cell division cycle 34, ubiquitin conjugating enzyme)
- MAFF (MAF bZIP transcription factor F)
- RFC2 (replication factor C subunit 2)
- RPN1 (ribophorin I)
- SH3BP5 (SH3 domain binding protein 5)
- APOL3 (apolipoprotein L3)
- OBI1 (ORC ubiquitin ligase 1)
- NSMCE4A (NSE4A component of SMC5/6 complex)
- PPL (periplakin)
- KIF14 (kinesin family member 14)
- CHEK1 (checkpoint kinase 1)
- NUP43 (nucleoporin 43)
- TBCB (tubulin folding cofactor B)
- KIZ (kizuna centrosomal protein)
- LY75-CD302 (LY75-CD302 readthrough)
- LGMN (legumain)
- SPATS2 (spermatogenesis associated serine rich 2)
- TICAM1 (TIR domain containing adaptor molecule 1)
- RNF187 (ring finger protein 187)
- ARHGEF3 (Rho guanine nucleotide exchange factor 3)
- PSMD2 (proteasome 26S subunit ubiquitin receptor, non-ATPase 2)
- LOC124905557 (eukaryotic translation initiation factor 1A, X-chromosomal)
- SREK1IP1 (SREK1 interacting protein 1)
- CCDC92 (coiled-coil domain containing 92)
- RNMT (RNA guanine-7 methyltransferase)
- HBD (hemoglobin subunit delta)
- RPIA (ribose 5-phosphate isomerase A)
- HOXA10-HOXA9 (HOXA10-HOXA9 readthrough)
- SUV39H1 (SUV39H1 histone lysine methyltransferase)
- TBC1D10C (TBC1 domain family member 10C)
- TFCP2 (transcription factor CP2)
- HOPX (HOP homeobox)
- NDC80 (NDC80 kinetochore complex component)
- EEF1AKMT3 (EEF1A lysine methyltransferase 3)
- CRIM1 (cysteine rich transmembrane BMP regulator 1)
- RHEB (Ras homolog, mTORC1 binding)
- GPKOW (G-patch domain and KOW motifs)
- LAGE3 (L antigen family member 3)
- PERP (p53 apoptosis effector related to PMP22)
- GHR (growth hormone receptor)
- POLR3K (RNA polymerase III subunit K)
- CRYAB (crystallin alpha B)
- RNPEP (arginyl aminopeptidase)
- TMEM135 (transmembrane protein 135)
- RHOT1 (ras homolog family member T1)
- HSPE1 (heat shock protein family E (Hsp10) member 1)
- SLC25A13 (solute carrier family 25 member 13)
- SLC1A1 (solute carrier family 1 member 1)
- PRKCD (protein kinase C delta)
- ANXA4 (annexin A4)
- H2BC12 (H2B clustered histone 12)
